Organism: Homo sapiens
Source: Harmonizome dataset Carcinogenome Chemical Perturbation Carcinogenicity Signatures
Set type: small molecule perturbation
Association: gene-small molecule perturbation associations by differential expression of gene following small molecule perturbation
Measurement: gene expression by L1000 assay

Increased expression (367):
C2CD2, CCL2, MAP7, P4HTM, FCHO1, BACE2, PRKCH, RPL39L, ADGRE5, E2F2, HOXA10, CCDC85B, CBR3, PRAF2, PRKX, GATA3, GSTZ1, MAMLD1, MLLT11, INPP4B, LCN2, ADRB2, UBQLN2, PEX11A, EPHB2,
MNAT1, LPAR2, PIK3R3, CAPN1, AGL, NANOS3, SYNGR3, RBM12B, CBR1, NUDT9, TIAM1, PPP1R13B, COL4A1, PRKAG2, SPTLC2, JADE2, SH3BP5, CDKL2, IL1B, AMDHD2, KIFBP, SMARCD2, PMAIP1, IKZF1, MGAT4A,
MINDY1, ABCC5, PRKAR2B, EPHA3, DGKB, IKBKE, PPP4R3A, PSKH1, BUB1B-PAK6, ASL, CDH20, PLP2, TBP, TSPYL4, ZNF276, ZFYVE21, ERMP1, MSRA, MMP2, BTK, RRAGA, MAP3K4, IL24, TH, CRK,
CCT8L2, DCAF4, EHMT1, CPEB3, DOP1B, CNPY3-GNMT, YBX2, PRR15L, CUZD1, ABCA12, NUP133, TNFRSF10C, KAT6B, KCNE4, ARL4C, CLDN3, RHOA, KLK15, RBBP5, CINP, HOXA10-HOXA9, SKIC8, GARRE1, LCMT2, HS3ST3A1,
NFATC4, PLA2G12A, LMTK2, OSGEPL1, CCNG1, SLC24A4, CDK5R1, P2RY10, TANC2, PRSS58, CELA2A, RANBP17, SRD5A3, IL2RA, SMR3A, SLC22A3, PREX2, TDP1, CHODL, ACR, DNASE2B, MSTN, MTUS2, GPR171, CYB5R5,
PDE1B, COL4A2, SMR3B, GTF2IRD2B, CD22, GPR75, RAMP1, TSPAN6, TCHH, KLRC4, STAB1, MAPKAPK5, GPR6, PTK2, AQP5, STEAP4, IKZF3, ABHD18, KLK1, NFKB2, TUBA8, SKI, SMG1, GPR183, ABCB8,
ADH5, CST2, CALML5, METTL16, RORB, HPCAL4, MBTD1, DMRT1, ACADSB, GATC, PLA2G1B, GP5, SHH, CEBPZ, SIRPG, LYRM2, MED31, CLCN1, ZNF623, ATP10A, PSMB1, LCT, SLC16A8, WTAP, CXCL12,
MPIG6B, SLC44A4, CDK2AP1, FCN2, OR1A1, NHP2, EPHX3, LMX1B, HS3ST3B1, GPR20, WDFY3, CEP70, SIPA1L1, HTR5A, ZC2HC1C, SNAI1, TMEM184C, OPLAH, OR2B2, CXCL6, MAGIX, SCG5, F2R, ATP5MC3, AKR1D1,
NPY, HSD3B1, GPATCH2L, GSTCD, RPL36A, OTUD7B, CHRNB1, SLC25A31, SYCP1, PNLIP, LIPG, TSPYL1, SPATA1, CH25H, ERCC6, CDKL3, ZNF780A, LOC107985101, ALDOC, PHAF1, ZKSCAN2, ADPRH, INSIG1, VPREB1, GPR68,
SOX30, MEOX1, TESMIN, MAGEL2, BZW2, CYP39A1, LOC124900388, KCNK7, SLC6A7, OGFOD2, AIG1, CYP3A43, MALT1, MXRA7, CCNO, HTR1F, TEX12, BDH1, SLBP, PDE3A, TRIM58, TRPC5, POM121, OR1A2, GNAT3,
ADNP, CTRC, PRKCG, ZBTB6, ASF1A, VPS13D, TDRD1, CTRL, GLRX5, NEU2, BBS10, CELA2B, SIPA1, YPEL1, ADGRF1, MC5R, TM7SF2, ADARB2, IL12A, CCKBR, OSGIN2, HAVCR1, FOXD2, APBA1, ZBTB7B,
DDX4, BRAF, ATP2A3, ETNK2, SPATA6L, UNC93A, PADI1, GDF7, TAF7L, AUTS2, DCAF13, SCYL3, POM121L2, RPS6KA4, SLC2A10, COMT, HOXA11, GPR132, SOX3, NNAT, PRKN, SOCS4, IL11, SCAF8, LRRN3,
SNTG2, APOF, TENM4, KCNA10, CD5L, KCNK13, GCNT4, ANKFY1, UQCRFS1, OTUB2, POU3F4, MAGED1, GCM1, ANKRD7, TRPC4, HOXB13, CMKLR2, KLHL22, SNAP91, BICC1, TLX2, CAMKV, SPX, ZIM2, RAPGEF1,
STXBP1, UBQLN3, AMELY, SEC22A, IPCEF1, DSCAM, NSUN7, HMHB1, FZD1, LOC100996750, LPA, GRTP1, SLC28A2, LOXL1, PRSS2, SIX1, CASP6, CLUL1, KCNJ13, EPM2AIP1, ARK2N, ADORA2A, AGPAT3, RALGPS2, PLPPR1,
OPRM1, RAB3D, ITGB2, ZNF157, YAF2, DCHS2, PRH1-TAS2R14, ZNF507, PPP4R3B, CFTR, HAPSTR1, ZNF613, SPATA31C1, OLFML2B, DGKE, HSPA2, PDSS2

Decreased expression (153):
LOC124907782, HERPUD1, NGRN, CAB39, CHMP4B, ANKRD10, MRPS2, DUSP6, YTHDF1, KDM3A, ZNF586, ACOT9, ARID5B, PKIG, HMG20B, ZW10, NUP85, RPS4Y1, CDC25B, DSG2, PEG10, HYOU1, NCK1, CD320, YME1L1,
PRKCD, GLOD4, C2CD5, CARMIL1, CSK, CARS2, TBX2, EEF1A2, INHBE, KCTD2, GSAP, TMEM109, PHF21A, FBXL12, NAT9, GFOD1, BIRC2, SYNE2, DUSP14, EPS8L3, PROSER1, RAB21, GTPBP8, TCTN1, POLA1,
MTPAP, TSTD2, LYPLA1-TCEA1, CRYZ, PARP4, PTPN6, SYNM, DHX15, NGLY1, ATF5, CARS1, MRPS7, IRF3, THOC1, PLS3, TOR1A, TDRD7, PIEZO2, GMPPA, BTBD1, FBXO46, AGAP1, ETNK1, LAMB3, MED22,
RNF103-CHMP3, SCAMP5, PRPSAP2, CLPX, GTPBP2, MUTYH, YIPF1, COPS7B, CCNB1, ABI1, RAD23B, PPP1R26, MARF1, NOL11, ZNF580, WBP2, CMAS, INTS13, TRIP4, RIC8A, CEBPG, FAM50A, TBC1D10C, ZC3H7A, H2AC6,
UTP6, ILKAP, THSD1, CCDC86, KCMF1, MAP4K4, CCP110, XPOT, RAB9A, ZNF324, MRPL58, CERK, SEC16A, SAFB2, BLMH, RAI14, FERRY3, TUBB2B, HAX1, SLC6A15, COMMD3, DNMT1, CCL20, PPP1R8, ZNF706,
SRBD1, TMEM94, RPIA, TUT7, DENND1B, SLC16A1, CDC16, MAN1B1, MYL3, NLRP4, DUSP8, MSH2, IMP4, ANKRD49, VPS35, SUV39H1, DHX16, EXOSC8, TNNC2, PPP1R3C, GTF3A, PEX26, SLC7A5, MEAF6, AKAP8,
ANAPC2, EXOSC5, HMGN4

Gene set: CRCGN009_HEPG2_24H:I19
n-(2-bromo-2-ethylbutanoyl)urea 20.24 um perturbation at 24 h in HEPG2 (Carcinogenome)
